Silenced gene: NOP14
Species: Homo sapiens
Database: CM4AI KOLF21J CRISPRi Gene Perturbation Atlas, Harmonizome

Up-regulated genes (257):
ABCA13, ACMSD, ACOT12, ACVRL1, ALDH3A1, ALOXE3, ALPK3, ANGPTL7, ANTXR1, ANXA1, APLNR, APOA2, APOBEC4, ARID4A, ARNT2, ASB9, AXDND1, BATF2, BRDT, C17orf78, C1orf115, C1QL2, C21orf58, C2orf78, C6orf163,
C8orf48, C9orf57, CA7, CASQ1, CBLIF, CD244, CD247, CD300A, CD80, CDH10, CERKL, CFP, CHD5, CHST15, CIITA, CITED1, CLCNKB, CLDN2, CLIC5, CNGB3, CNTF, CPHXL2, CRIP1, CRYBA1, CSAG3,
CSF1R, CTAGE15, CXorf58, CXXC1, CYP3A43, CYS1, DAO, DCAF8L2, DLX4, DMP1, DNAH7, DYNLT2B, ELFN1, EPHA3, EPOP, ERICH5, ERV3-1-ZNF117, ETV7, FAM131C, FAM153A, FAM180A, FAM228A, FAM81B, FANCC, FCER1G,
FGD2, FGF16, FGF23, FHL2, FIBIN, FKBP2, FMO1, FNDC7, FOXP3, FUT6, FXYD3, GAD1, GALP, GAS2, GDA, GDF9, GGN, GLT6D1, GLUD2, GPR35, GRM2, H1-8, H4C14, H4C9, HES3,
HLA-DMB, HORMAD2, HRCT1, IFIT1B, IQCF1, IRX5, JSRP1, KCNG2, KCNH1, KCNH4, KCNJ9, KCTD4, KIF19, KXD1, LAMB3, LCP1, LEP, LGALS2, LMX1B, LOC114841035, LOC124900192, LOC124904542, LONP2, LPAR5, LXN,
LY96, MAGEA4, MAGEA9B, MAGEB17, MAP1LC3C, MATR3, MCM8, MORC2, MPP2, MROH2B, MROH6, MRRF, MS4A6E, MSN, MT1A, MTHFD2, MUC20, MYCT1, MYH3, MYH6, MYL12A, NKX2-6, NMUR1, NPIPB8, NUPR1,
NYAP1, OOSP3, OR10A2, OR10AG1, OR2A42, OR2B6, OXER1, P2RY8, PADI4, PAG1, PCDHA7, PCDHB10, PCDHGB7, PGAM4, PIWIL3, PJA1, PMP2, POLR1D, POLR2B, POTEJ, POU2F3, PPIAL4G, PPP1R2, PPRC1, PSD4,
PTGER2, PTGER3, PTPRC, PVRIG, RAB22A, RABEP1, RASGRF1, RGPD3, RHOB, RIN2, RTN4RL1, S100A1, SCN10A, SDR9C7, SEC24C, SELP, SEMG1, SERF1A, SEZ6, SFT2D1, SH2D7, SHE, SHISA8, SIX2, SLC12A3,
SLC24A4, SLC25A11, SLC38A8, SLC6A2, SLC6A4, SLC9A2, SMARCB1, SMKR1, SMPD1, SNN, SOHLH2, SPACA5, SPATA31H1, SPATS1, SPDL1, SPDYE5, SPNS3, SRD5A1, SRL, SRPK1, STEAP4, STK17B, SULT1A2, TAT, TEX101,
TEX53, TGFB2, TIGD3, TIMD4, TMEM121, TMEM132C, TMEM235, TMEM272, TMEM86A, TMPRSS6, TRPC5OS, TRPV4, TUBA3E, TUBB1, UCP3, UGT1A6, UNC93A, VPS52, VSIG1, VSIG10L2, WNT9B, XCL1, XPR1, ZAR1, ZBTB6,
ZEB2, ZMYND12, ZNF426, ZNF436, ZNF750, ZNF804B, ZXDC
